# Mitomycin C-0.5 mg/kg in Saline-Rat-Spleen-0.25d

Organism: Rattus norvegicus
Source: Enrichr library DrugMatrix
Set type: genes differentially expressed in rat or human cells and tissues after a compound
Resource: https://ntp.niehs.nih.gov/drugmatrix/

Up-regulated or higher (302):
Abcc1, Abtb1, Acadvl, Acly, Acp5, Acta2, Adgre5, Aif1, Akr1a1, Akt2, Alas2, Aldh3a2, Alox15, Apoc1, Arap1, Arfgef1, Arhgap45, Arhgdib, Arhgef18, Arhgef3, Atosb, Atp13a1, Atp5f1d, Atp5mc2, Atp6v1c1,
Bap1, Bcas2, Bin1, Bloc1s2, Bms1, Bnip3l, Brpf1, C1qa, C1qb, C1qc, C20h6orf136, Cavin1, Cblb, Ccdc47, Ccl6, Ccnt2, Cd37, Cd53, Cd63, Cdh1, Cdr2, Chd3, Clec4a3, Clic2, Clic5,
Clta, Clu, Cmtr1, Cnn2, Cnot8, Cnp, Cnppd1, Cnpy3, Coa5, Copa, Copz1, Coro1b, Cotl1, Cox14, Cox7a2l, Cp, Cpeb4, Crot, Csde1, Ctbp1, Ctse, Ctss, Ctsz, Cxcl10, Cxcl12,
Cxxc5, Degs1, Dennd4b, Dennd5a, Dhrs11, Diaph1, Dnase1l3, Dpp7, Eif2ak1, Eif3g, Eif5, Ets1, Eva1b, Ewsr1, Fads1, Fam120a, Fbl, Fbxw11, Fcgr3a, Fcmr, Fcna, Fermt3, Fmnl1, Fth1, Furin,
Gda, Gga3, Ggh, Gpsm3, Grn, H2az2, Hadhb, Hcfc1r1, Hck, Hectd1, Helz2, Hip1, Hipk1, Hmbs, Hmgb1, Hmox1, Hnrnpa1, Hnrnpf, Hspa5, Hspa8, Ifit3, Il16, Il2rg, Ip6k1, Irf7,
Isca1, Itgb2, Itm2c, Khk, Pnp, Lamp1, Larp1, Lck, Lcp1, Ldha, Lgals3bp, Limd2, LOC100910973, LOC366772, Lrg1, Lrp1, Lrpap1, Lsm14a, Ltbp4, Ly86, Lyz2, Maf, Mast3, Mau2, Mgp,
Micos10, Minpp1, Mki67, Mkrn1, Mob1a, Mrpl17, Mrps18b, Msl2, Mxd4, Mycbp2, Myh9, Myo9b, Nap1l4, Ndufb8, Ndufs7, Nisch, Nit1, Nop53, Npm1, Npy, Nr1h3, Ostf1, Oxa1l, Pccb, Pgap6,
Pgk1, Pgls, Pik3cd, Pip4k2a, Plac8, Ppdpf, Ppp1ca, Ppp1cc, Ppp1r18, Ppp1r9b, Ppp2cb, Prex1, Prg2, Prph, Psma2, Psma5, Psmb10, Psmb3, Psmb4, Psmb7, Psmb9, Psmd13, Psme1, Ptp4a3, Ptpn18,
Pts, Puf60, Pycard, Rab11b, Rab29, Rarres2, Rasa3, Rassf5, Rere, Rfx7, Rhog, Rnf10, Rpl10, Rpl10a, Rpl12, Rpl23, Rpl29, Rpl39, Rpp30, Rps10, Rps11, Rps17, Rps5, Rps6, Rps7-ps20,
Rraga, Rrbp1, Rsad2, RT1-Da, RT1-DMb, Rtn1, Runx1, S100a4, S100a9, Scamp4, Sdcbp, Sdf2l1, Sdhb, Secisbp2l, Selenof, Selenop, Selenow, Septin1, Septin9, Serp1, Sertad2, Sft2d1, Sh2b2, Sh3bgrl3, Shisa5,
Slc12a7, Slc25a3, Slc45a3, Slpi, Snw1, Snx2, Son, Xdh, Sparc, Srrm2, Srsf5, Stk10, Stk38, Stmp1, Swi5, Tagln, Tagln2, Tbc1d2b, Tbca, Tln1, Tln2, Tmed10, Tmem176a, Tnip1, Tns1,
Trak2, Trim28, Trim5, Triobp, Trir, Ttyh3, Tubb4b, Tubb5, Txnip, Tyrobp, Ubr4, Uhrf2, Unc93b1, Urah, Use1, Usp7, Vcam1, Vim, Vps36, Vsir, Wbp2, Wipf1, Ypel3, Zbtb7a, Zfp36l1,
Zfx, Znrf1

Down-regulated or lower (298):
Lrba, Calm3, Acyp1, Asxl1, Aurkb, Akap4, Trnt1, Popdc2, Dync1i2, Eif4g2, Hspe1, Racgap1, Fam174a, Fundc1, Rrm1, Hmga2, Tmem14c, Pacc1, Dnaja2, Polr2g, Pcmtd2, Slk, Shmt2, Cr1l, Gripap1,
Cdca8, Rpl6, Capn15, Vdr, Prpf39, Cdc50a, Ybx3, Pilrb2l2, Tnf, Cyb561a3, C1qbp, Ppm1f, G3bp2, Txn1, Hemgn, Paics, Rbm17, Stx1b, Eif4e, Msl3, Ppa1, Ubl3, Tmem50a, Hmgb2, Ppp2r5c,
Mier1, HIST1H4B, Slc4a1, Hrk, Canx, Slc7a1, Gpbp1, Hnrnpk, Guk1, Tmed7, Pcsk7, Ppfibp1, Fam98a, Appbp2, Pdcd6ip, Nifk, Alad, Nipsnap3a, Sod1, Rps19, Usp33, Gata1, Cops4, Prelid1, Zc3h15-ps3,
H2ax, Nap1l1, Psmd6, Rpl35a, Ran, Tuba1b, Dapk1, Trappc13, Clp1, Stt3b, Ndufa5, Pecr, Tmed9, Cndp1, Jchain, Haus4, Glul, Gpx3, Bpgm, Derl1, Pkd2, Ghdc, Cdk1, Mgat3, Tceal8,
Macroh2a1, B3GNT1, Thada, Pip5k1c, Ccng1, Stmn1, Fbxo7, Xpo7, Tmed2, Serpini2, Rpsa, Rnps1, Pdia4, Tle5, Pon2, Gmfg, Tprg1l, Snrnp27, Kel, Psme4, Vipr1, Mif, Cep85, Faap24, Serbp1,
Rsl1d1, Carhsp1, Stap1, Ptcd3, Tardbp, Tpt1, Ckap5, Actl6a, Arf5, Cd1d1, Zfand6, Abi1, Abcb6, Nlgn2, Anxa1, Nedd8, Emb, Rps20, Mta2, Cdk11bl1, Tmpo, Mthfd1l, Hnrnpm, Tmem256, Slc7a12,
Tcp1, Hrg, Rai14, Gadd45a, Top1, Adss2, Ptpn6, Abi3bp, Banf1, Ca2, Atp6ap2, Atp6v1a, Rbm10, Inhbe, Gsr, Fcgrt, Glod5, Mrps12, RGD1563521, Trim27, Acaa2, Churc1, Cxcl11, Usp2, Smad5,
Ncapd2, Cnot10, Ece1, Rbm3, Rbis, Msl1, Ciao2b, Psmc2, Mthfd2, Rb1, Spon2, C1h9orf40, Gorasp1, Mrps5, Ankrd13c, LOC100912041, Otud4, Cd44, Cib1, Ndfip1, Adora3, Flna, Vamp4, Ltn1, Sec11a,
Tent2, Alpk3, Arf4, Slc30a9, Kcna2, Nme2, Pklr, Tfrc, Sars1, Ibsp, Vps51, Cycs, Trappc2, Zfp451, Acox3, Gldc, Adra1b, Tacr1, Prps1, Ndufb11, Katnbl1, Nek7, Esd, Ptpn7, Bri3,
Rps8, Psmd11, Nedd4, Pabir1, Dnajc9, Pld2, Cxhxorf38, Usp14, Phb2, Uba2, Mag, Sirt7, Sf3b3, Papss1, Wtap, Baat, Foxa3, Tceal9, Kti12, Stradb, Lage3, Gsta2, Numb, Ldhal1, Sert1,
Ypel4, Ivns1abp, Fech, Memo1, Zfc3h1, Rrp7a, Dusp2, Osbpl9, Vdac3, Cyp1b1, Gdi2, Bzw1, S100b, Cdkn2c, Mmp14, Pgm2l1, St3gal6, Immt, Scn4a, Slc20a2, Copb2, Snx5, Ptpa, Mpst, Gins1,
Itpa, Asic3, Urod, Nptxr, Abhd8, Ppp4r3a, Uso1, Prpsap2, Smc3, Bzw2, Gpha2, Pola2, Slc6a18, Eif4a1, Cd74, Hprt1, Ankrd10, Ccna2, Dusp7, Ddx6, Chst10, Pcbp1, Cd36
